Gene list: ARG-A1-2
Species: Homo sapiens
Database: Enrichr library LINCS L1000 Chem Pert Consensus Sigs
Set type: genes differentially expressed after treatment with a drug or compound
Resource: https://maayanlab.cloud/sigcom-lincs/#/Download

Up-regulated or higher (247):
SH3GLB1, KYNU, SYNM, ZNHIT6, FABP5, FILIP1L, COL4A6, LRRFIP1, ATP10B, TACSTD2, C7, ME1, ARHGDIB, PTRH2, C1QA, HSPB8, GLUL, NRCAM, PCDH9, S100A8, CSRP1, PLAC8, GOLGA8A, HPGD, HMOX1,
UQCRC2, DRC9, MOB4, IFI16, C1QB, CES1, HSPA2, TIMM9, SLC2A1, LST1, CD300A, GADD45B, SCD5, CD59, HPSE, POPDC3, DUOX2, SQLE, C2CD2, ALOX5AP, ZNF185, NRIP3, ACYP2, MGP, MMP9,
OXSR1, TNFAIP3, PELI1, ETS1, PCLAF, LTF, TYROBP, MAFB, S100A12, UPK1B, NMI, GFPT2, PPIF, FERMT1, KRT17, BTG2, TMPRSS4, MX1, CEACAM5, DUSP5, DNM1L, WT1, STAR, EGR1, MMP10,
ALDH3A1, SFTPA2, HOPX, SNX11, TREM1, DNTTIP2, CD48, IL1RN, HBEGF, INSR, EGR3, MMP7, SLPI, RASSF2, CKM, PARM1, TRPM4, TSPAN5, PRKCQ, GCNT3, PAQR6, ELOVL1, S100A9, RCN1, SELENOW,
MBOAT2, ABCC5, TTN, NDRG1, PAN2, CEACAM6, TFF3, LCP1, CD163, ACTN2, HOXD1, MTUS1, ADORA2B, HSPH1, ADM, LDB3, MYBPC1, TESC, RELB, PKN2, GTF2B, SCO2, TMPRSS11D, NBN, S100P,
CSRP3, BCL2A1, RUNX3, LTB, NDUFA6, ARAP2, KIF5C, HSPA6, UPP1, PLEK, MARCKS, SLC7A11, SRPX2, SIM2, ARID4B, IFI44, PFKFB3, GEM, RAD23B, RLF, ERP44, SERPINB5, SPRR2B, IFI27, HS3ST1,
ITPR1, BAG3, ANXA1, PF4, HSPA5, ERGIC2, CD55, CXCL13, GPX2, OAS3, KLHDC8A, MYL1, KRT6A, IGFBP2, KLK13, MSX1, DSC2, IFI44L, RBMS1, STK17A, CDC20, PEG3, KDM3A, UQCRH, GPRC5A,
SPARCL1, AKR1B10, PANX1, PPBP, CHIC2, HSPA8, PSAP, HBD, KLK6, CLEC2B, CD244, SEC62, KLK11, DAAM1, FXYD3, SRC, TLE1, GBP1, TRIM16, TOB2, SERPINB3, AIF1, LY6D, PTHLH, DSG3,
LMO4, THBD, VPS28, PMEPA1, KLK10, NEFH, S100B, CD8A, PPP1R13B, FZD10, FOS, SERPINH1, CRK, F3, PTP4A3, UTP11, SLN, HSPA1A, TMEM70, LAT2, CX3CR1, DLD, SLC12A2, PDLIM3, TMBIM1,
TMED5, ATF3, CIAPIN1, LAPTM5, CKS2, TARP, GABRE, SERPINB2, MKNK2, SPRR3, TKT, GOLT1B, FGFBP1, DSC3, MMP12, SFRP4, MYOT, CTSE, RPS17, PDLIM5, MYL2, ATP1A2

Down-regulated or lower (242):
PNKP, OAT, SH3BP4, ASXL2, KRT18, LDB2, EPCAM, DOCK4, KLF2, AMDHD2, RPS4Y1, CKB, AGTR1, PAK2, FABP7, SOX9, CDKN2C, AP2M1, TF, EHMT2, PCK2, THBS2, LOX, APOM, TAX1BP3,
SEMA6A, TGM2, GLUD1, SCAND1, FLOT2, DCK, MAGEA3, GAS6, IL17RB, FTO, ZNF544, MAGEA6, NPTX2, BICC1, ATP10A, FXYD2, IFITM3, QPRT, PCK1, NNMT, PIK3R1, VCAN, SORBS2, ZNF468, BBOX1,
GSTT1, CXCL12, LRRC17, DIDO1, ADH1B, RAB17, L1TD1, IGFBP1, AQP3, ALB, MICAL1, RBM47, QDPR, CASP10, SCNN1A, UGT2B28, CES2, TSPAN4, SLC27A3, KCNS3, TMSB15A, NBEA, ATP6V0E2, MAGEB2, CHST15,
ASB13, TGFBR2, ENPP1, GALNT14, NANOG, HLA-DQA1, CD40, TPSB2, PPIB, PLSCR3, PTER, UBE2N, GPX3, UQCRC1, SCG3, SHMT2, PAPSS1, SSBP2, FGFR3, CAMK2N1, SLC27A2, PSMD2, NDN, MET, CYP3A5,
PERP, SLC17A5, UBQLN2, MARCKSL1, RHOB, PDZK1, CPE, FN1, TGOLN2, CFB, SERPINA1, MAGEA4, AKR7A2, PKD2, SLC25A13, FGFR4, RANBP1, POLR2L, HMGA1, CLEC3B, ANXA5, TRIB2, PLPP3, ADIRF, INPP5F,
QPCT, A1CF, AOX1, NUP43, PFKL, CXADR, SEPHS1, HLF, ARHGAP29, CRIM1, PDGFD, GULP1, NUAK1, CP, SMARCA2, DCLK1, SERPINI1, PSPH, PBLD, APOH, TPSAB1, COL5A2, ISYNA1, DEFB1, FKBP11,
PLK2, ZMAT3, ST6GAL1, PLEKHA5, AMBP, NDUFAF3, MYH10, SERPINA5, TCTA, PPARGC1A, ALDOB, ANOS1, SORBS3, LEPR, SHTN1, ASPN, SPG11, PEG10, MAF, AFP, PRKD3, SLC16A6, BHMT2, CYFIP2, ERAP1,
SH3BGRL3, SLC3A1, PPP2R5C, LRRC15, ALOX15, CCL13, ANXA4, GLDC, ITIH2, TMT1A, ANPEP, DPYS, XYLT1, CYP1B1, KLHL9, GDF15, SNX10, POSTN, NAP1L3, DSP, COG2, AHR, MAMLD1, PDGFC, PROM1,
KRT19, ANG, PAPSS2, COL11A1, FAM117A, UBE2E3, GSTA1, SLC17A3, CST6, ADD3, ZNF652, IFITM2, RNF5, IGFBP4, PIP, ACOT7, S100A10, OLFM4, VAT1, IDH1, ADGRG6, ANXA11, VOPP1, PMEL, RRS1,
TBC1D16, ARMCX2, ORAI3, PTPRK, NFE2L3, ASAP2, UGT2A3, RBP4, SPINT2, CD74, CASP2, DAB2, SLC25A1, KCNJ16, NETO2, ENO2, SLCO4C1
